# Aliskiren

Organism: Homo sapiens
Source: Harmonizome dataset DeepCoverMOA Drug Mechanisms of Action
Set type: drug perturbation
Association: gene-small molecule associations by differential expression of gene following small molecule perturbation
Measurement: protein expression by mass spectrometry

High expression (99):
CD63, IFITM3, ENO1, MAP3K9, RAD9A, MID1IP1, SLC17A5, SETD5, EPDR1, ZNF646, FAM161A, CYB5A, CC2D2A, TATDN2, SPIRE1, ATP6V0D1, KIF21B, KLF13, ZNF483, DUSP5, PGLS, ARHGEF37, SELENBP1, RPE, PLA2G6,
LIPH, COPS4, TIMM23, COX10, MMACHC, COPZ1, COMMD3, FKBP7, KCTD17, FBXO41, ANAPC10, SH2B1, DOHH, RBX1, ASNSD1, LYPLA2, UNC13D, BLOC1S2, CYB5B, MARCHF7, ENTR1, COPE, TCEAL4, BLOC1S1, BRK1,
B4GALT3, ELOB, ZNF691, MDK, MINDY2, CTSA, ZNF511, MUS81, CCNE2, TMEM135, IFI35, KDM8, ABCD1, PLPP2, RARA, PPT2, SLC38A12, MYL6, PGRMC1, ATL1, PIMREG, C1orf226, DGAT1, GRAMD1A, MMAA,
ARL13B, CPEB2, SIDT2, ANAPC11, TM7SF3, VPS37C, POLQ, THAP1, PTPRD, ROGDI, ITGB3BP, TIMM8A, RPGR, POLR1D, SLC25A21, CERS5, MAN2B2, CLPP, YDJC, SLC35A3, SLC12A5, FTH1, PRDM2, CDC37L1

Low expression (100):
- ABCA13 (ATP binding cassette subfamily A member 13)
- ALPK3 (alpha kinase 3)
- UBE2G2 (ubiquitin conjugating enzyme E2 G2)
- EEF1A1 (eukaryotic translation elongation factor 1 alpha 1)
- DTNA (dystrobrevin alpha)
- TTLL4 (tubulin tyrosine ligase like 4)
- UNC80 (unc-80 subunit of NALCN channel complex)
- FAR2 (fatty acyl-CoA reductase 2)
- MYO3A (myosin IIIA)
- BRD8 (bromodomain containing 8)
- RIN3 (Ras and Rab interactor 3)
- ZRSR2 (zinc finger CCCH-type, RNA binding motif and serine/arginine rich 2)
- TJP1 (tight junction protein 1)
- FAM89A (family with sequence similarity 89 member A)
- DIPK1A (divergent protein kinase domain 1A)
- RGL3 (ral guanine nucleotide dissociation stimulator like 3)
- SNX10 (sorting nexin 10)
- TENT5A (terminal nucleotidyltransferase 5A)
- RMND5B (required for meiotic nuclear division 5 homolog B)
- ZBTB39 (zinc finger and BTB domain containing 39)
- COL14A1 (collagen type XIV alpha 1 chain)
- ELL3 (elongation factor for RNA polymerase II 3)
- HSPA1L (heat shock protein family A (Hsp70) member 1 like)
- PABIR1 (PP2A Aalpha (PPP2R1A) and B55A (PPP2R2A) interacting phosphatase regulator 1)
- ADARB1 (adenosine deaminase RNA specific B1)
- METTL25 (methyltransferase like 25)
- CCDC127 (coiled-coil domain containing 127)
- GATA6 (GATA binding protein 6)
- RBPJL (recombination signal binding protein for immunoglobulin kappa J region like)
- ATXN1L (ataxin 1 like)
- FAM13A (family with sequence similarity 13 member A)
- TMEM185B (transmembrane protein 185B)
- SUPT3H (SPT3 homolog, SAGA and STAGA complex component)
- MLST8 (MTOR associated protein MLST8)
- DENND1A (DENN domain containing 1A)
- DOLPP1 (dolichyldiphosphatase 1)
- HECA (HECA ribonucleoprotein granule regulator)
- CRTC3 (CREB regulated transcription coactivator 3)
- PACC1 (proton activated chloride channel 1)
- AURKAIP1 (aurora kinase A interacting protein 1)
- FKBP1A (FKBP prolyl isomerase 1A)
- CCNE1 (cyclin E1)
- SETD6 (SET domain containing 6, protein lysine methyltransferase)
- NAT14 (N-acetyltransferase 14 (putative))
- PLCD1 (phospholipase C delta 1)
- SSH2 (slingshot protein phosphatase 2)
- NFKBIL1 (NFKB inhibitor like 1)
- ANKRD13B (ankyrin repeat domain 13B)
- MDM2 (MDM2 proto-oncogene)
- ABCD4 (ATP binding cassette subfamily D member 4)
- RHOB (ras homolog family member B)
- SAXO6 (stabilizer of axonemal microtubules 6)
- USP48 (ubiquitin specific peptidase 48)
- SLC38A9 (solute carrier family 38 member 9)
- DIABLO (diablo IAP-binding mitochondrial protein)
- TMT1A (thiol methyltransferase 1A)
- CRYM (crystallin mu)
- BAIAP2 (BAR/IMD domain containing adaptor protein 2)
- DCAF4 (DDB1 and CUL4 associated factor 4)
- TMEM200A (transmembrane protein 200A)
- FAAH (fatty acid amide hydrolase)
- FBRSL1 (fibrosin like 1)
- LPIN1 (lipin 1)
- ZNF267 (zinc finger protein 267)
- TRIM13 (tripartite motif containing 13)
- SPRYD3 (SPRY domain containing 3)
- AMN1 (antagonist of mitotic exit network 1 homolog)
- RMI2 (RecQ mediated genome instability 2)
- NTSR1 (neurotensin receptor 1)
- RASSF8 (Ras association domain family member 8)
- ELK1 (ETS transcription factor ELK1)
- AMDHD1 (amidohydrolase domain containing 1)
- SUCO (SUN domain containing ossification factor)
- IGFBP3 (insulin like growth factor binding protein 3)
- VMP1 (vacuole membrane protein 1)
- UPF3A (UPF3A regulator of nonsense mediated mRNA decay)
- NUDT18 (nudix hydrolase 18)
- DNAAF9 (dynein axonemal assembly factor 9)
- CEP120 (centrosomal protein 120)
- GNPTG (N-acetylglucosamine-1-phosphate transferase subunit gamma)
- FAM199X (family with sequence similarity 199, X-linked)
- SLC25A28 (solute carrier family 25 member 28)
- PLEC (plectin)
- TBC1D17 (TBC1 domain family member 17)
- TSSC4 (tumor suppressing subtransferable candidate 4)
- RCN2 (reticulocalbin 2)
- PMS1 (PMS1 homolog 1, mismatch repair system component)
- TAF1L (TATA-box binding protein associated factor 1 like)
- ROR1 (ROR family WNT receptor 1)
- PRSS8 (serine protease 8)
- PRG4 (proteoglycan 4)
- CENPH (centromere protein H)
- DNPH1 (2'-deoxynucleoside 5'-phosphate N-hydrolase 1)
- TEN1 (TEN1 subunit of CST complex)
- ATP7A (ATPase copper transporting alpha)
- LUC7L2 (LUC7 like 2, pre-mRNA splicing factor)
- LIN7A (lin-7 cell polarity scaffold A)
- ETNK2 (ethanolamine kinase 2)
- CBR3 (carbonyl reductase 3)
- EPHB3 (EPH receptor B3)

Link: https://pubchem.ncbi.nlm.nih.gov/compound/5493444
